Organism: Mus musculus
Source: Enrichr library SysMyo Muscle Gene Sets
Set type: genes differentially expressed in disease samples or models against controls
Resource: http://sys-myo.rhcloud.com/

Up-regulated or higher (165):
Ccn3, Hsdl2, Idh3b, Mlf1, Gpm6a, Fat1, Id4, Srsf6, Alas1, Scgb1a1, Col3a1, Cdo1, Zfp160, Slc38a1, Iglv1, Jchain, Ackr3, Nrp1, Irs1, Hp, Lyz2, Gas1, Rbm20, Col1a1, Iigp1,
Lrrn4, Sox4, Rin2, Nrep, Myh6, Rnf207, Pdha1, Igfbp7, Cfd, Loxl2, Snhg8, Tmem45b, GM16586, Tceal8, Tceal9, Fos, Fstl1, Dnmt3a, Ndrg4, Dstn, Pdgfrl, Itga6, Adipoq, Upk3b, 1110002E22Rik,
Ucp1, Ddah2, Frem2, Cks1b, Aplnr, Nr1d2, Col4a5, Fbn1, Nid1, Acta2, Sh3bgr, Macf1, Tox3, Tfpi, Htra1, Gm26532, Iglc2, Ccn1, Csrp2, Itih5, Aoc3, AW549877, Col5a2, Tmtc2, Ppic,
Hpgd, Calu, Slc38a4, Myl9, Col4a3, Eln, Phlda1, Hmgn3, Klhl4, Cdk1, Nxpe4, Abca8a, LHFP, Casq1, Myl7, Ccnl1, Ak1, Lmcd1, Cxcl1, Sparc, Pcdh17, Anxa5, Glud1, Phldb2, Itpr1,
Akap12, Ireb2, Laptm4a, H3f3b, Clk1, Itm2a, Itga8, Cd34, Ddx5, Armcx2, Cav1, Appl2, Col6a1, Echs1, Gpc3, Polr1e, Nppb, Txn1, Ogn, Lum, Map4k3, Fgl2, Cd38, Cox6a1, Pxdn,
Scd1, Rbms1, Col6a3, Acta1, Ca3, Ighm, 6720427I07Rik, Cyp2e1, Bex1, Col1a2, Dbp, Hnrnpdl, Ndn, Hacd1, Ift122, Egr1, Gas5, Cnn1, Ehbp1, Synpo2l, Gask1b, Col4a1, Cs, Ccnl2, Postn,
Plpp1, Ice1, Tmem86a, Kctd12b, Dhrs7, Gm11451, Arxes2, Mxra8, Clec7a, Rsu1, Pnisr, Serpinh1, Gjc1, Marcks, Ctnnb1

Gene list: MGS1277 Murine heart FASN underexpression v WT GSE49351
Study: GSE49351
